Organism: Homo sapiens
Source: Harmonizome dataset LINCS L1000 CMAP CRISPR Knockout Consensus Signatures
Set type: gene perturbation
Association: gene-gene associations by differential expression of gene A following perturbation of gene B
Measurement: gene expression by L1000 assay

Increased expression (250):
SSBP2, MAP7, FIS1, LOXL1, HOXC6, AKAP8, CCL19, KRT19, MBOAT7, SFRP1, TSPYL5, HSPB1, RET, TFF1, UCP2, PROM1, RETREG1, AUTS2, SORL1, INSR, PAN2, CXCL12, NTS, RFTN1, CUX1,
PAX5, HNRNPA1, RAP1GAP2, LIMCH1, MYBL2, CRISP3, PLK2, L1CAM, LRRFIP1, RASA4, ATP2A3, HECA, PTK2, SKIC2, MGLL, VAMP1, GSTP1, PXDN, TCN1, FBXO11, GOLGA8A, CEACAM5, BLNK, RUFY2, HEBP2,
TUBA4A, KRT7, MKNK2, SLC38A1, GPX3, STUB1, CBX6, ZMYND8, FABP6, ALDOA, SPINT1, EZR, BCL11A, YBX3, TWF2, PAK1, STXBP2, DSE, PNN, BMP7, CYB5R2, CIRBP, NEAT1, FOXE1, PSCA,
GRAMD1B, CD52, C3orf52, LYZ, TFRC, FBN2, SCARB1, TMEM243, NPTX2, RGS13, IKBKE, NKTR, FARP1, GNG12, GNA11, BMP2, GAREM1, ACSL1, RGS5, ADGRE5, HOXC10, GNAQ, AURKB, MALT1, PTPN13,
RABEP2, OLFM1, ENPP2, FMO3, ACTN4, MAPKAPK2, HTATIP2, ZBTB18, GREM1, SNAP25, PKD1P1, STAT6, LSM5, RBPMS, PLA1A, KRT8, MOAP1, FANCI, MAGED1, SYT1, RUFY3, PIP, NOAZFP, ADGRG2, TFF3,
HNRNPAB, RSRP1, NCOA3, ZNF160, PAK4, EFHD2, U2AF1, NDE1, GAL, ABCC5, TESC, CACNA2D2, LTB, RBM3, FHL1, CLEC11A, CREB3L1, SPINT2, TNIP1, HMGCS1, SORBS3, ANKRD11, TMEM204, CST3, TCF7,
GPC1, BRD4, TRAF3IP2, BID, RASGRP2, FGFR1, FBXW12, KCNK3, CLTB, CA12, TACC3, SEMA3C, FPGS, BEX4, CRIP1, PFKM, VPREB3, DPYSL2, S100A11, WDR13, SPRY4, CCDC28B, DNAJC2, RAB11A, SPG7,
ZNF721, PIK3IP1, GAB2, GNAI2, TNFAIP3, HYI, SCAF11, ARPC1B, TNS1, CD22, CTBP2, TSPAN13, NR2F2, SPRED2, NXN, HYOU1, SLTM, HNRNPM, WDTC1, SOWAHC, LRCH4, SGK1, ST14, PDZK1, MB,
PHIP, CTNND1, CYB5A, PLCB4, ERBB3, MLXIP, GAS6, PTGS2, ACAA1, TGFBI, KCNK12, CCND3, LMNB2, NOTCH2NLA, CXCL14, TIMP1, MAN2C1, EIF4H, LONP2, CD81, CGA, PNISR, CALCA, PTP4A2, PLSCR3,
MMP9, AHNAK, PSG5, LOC105375355, DDX21, HSPA1A, GALNT14, MGAT4B, NME3, TSEN34, CD79A, COL4A3, PLEKHA5, CA2, ETS2, TPM2, NFASC, MET, VPS51, SEC63, POLR2I, FBLN2, TNFSF13, FXR1, BAX

Decreased expression (249):
HS2ST1, RNASE1, GJA1, TSPAN7, RNF167, IFI6, CFI, LRRC17, CCL4, IFI44L, GIMAP6, RSAD2, SRGN, OAS2, H2AC6, CXCL11, IFI27, GIMAP4, GBP1, TNFSF10, PLK1, CADM1, CLEC2B, HNMT, SCRG1,
BAMBI, HSPA13, TUBB2A, EVI2A, H1-2, RNF144A, SNX10, PLAT, RALB, ST6GAL1, KIFAP3, ALOX5, RIGI, IFI44, IFITM1, CASP1, CNN3, VSIG4, COLEC12, SAR1B, RPS5, USP18, EGR2, LPAR6, DCN,
IFIT1, WDR7, GFAP, IFI35, DOCK4, GPR65, AP2B1, WT1, CD69, SLC16A1, CTH, ABCA8, GPM6A, CHKB, RCAN1, CHAC1, ELOVL5, GLO1, TGFBR3, IFIT5, FRZB, ECI2, H2BC5, HERC6, PSMD10,
SELENOF, GALNT1, DPYD, RRAGA, PCK1, OASL, PSAT1, SGPP1, ID4, EFEMP1, PLAU, MCTP1, ALOX5AP, MMD, STOM, SAMSN1, CASP10, GNLY, CEACAM1, C1QB, S100B, NXT2, RTP4, TKTL1, IFIT3,
XPO7, SERPINA3, PTPN7, TM4SF1, IL10RB, AOC1, FCGBP, RNASE6, ARID4A, GIPC2, ECM2, NID1, ABCG2, DDX60, DNAJB9, PRDX4, CXCL10, HTR2B, IFNG, APOBEC3G, THBS1, FABP1, SFRP4, EXOC5, KYNU,
NEDD9, C1QBP, VSNL1, HERC5, CLDND1, GASK1B, PTPRD, HPGDS, DIRAS3, MS4A4A, GZMA, ADORA2B, GBP2, GRB7, PRKCA, SLA, MSR1, ACAA2, SCN3A, CX3CR1, PKIG, GSTM3, CRIPT, MT1E, C3AR1,
HPSE, LAPTM4B, NAV3, DNAJC12, RARRES1, CCRL2, BMI1, LYPD1, CLEC5A, OLR1, FBLN1, GPM6B, EPYC, DAXX, COL5A1, TDO2, ID3, AQP1, KCNN4, COMMD3, EFHD1, PRF1, CHMP5, NCAM1, LCP2,
GPRC5B, SORBS1, CCL5, GATA6, GEM, COL4A5, APOL6, CRYL1, RAMP1, IFIT2, CYTL1, LMAN1, AK4, SSR1, ARHGAP15, SEC14L2, SOX9, COA3, F2RL1, FCGR2A, TMEM100, CHN2, CCL14, MDK, PLPPR1,
RHOBTB1, MINPP1, BTN3A3, CAV1, TMEM35A, WWTR1, SIRT3, HSD11B2, SLC30A1, TEK, REG3A, FRMD4B, RELB, PSEN1, TAF9B, MPP1, AKT3, FCGR2B, CD38, TMEM106B, ALDH6A1, DHRS9, IL2RB, REEP5, SPON1,
TLR4, COL11A1, MAN1C1, TRIM21, GSTO1, PIR, ADPRM, LSM2, RAB23, ENTPD1, SMAD4, CX3CL1, CCL8, HAX1, SULF1, AGT, MBNL2, GPR171, CXCL3, HLA-DRA, SATB2, SNAI2, NR2F1, SYNRG

Gene list: CDON
cell adhesion associated, oncogene regulated. This gene encodes a cell surface receptor that is a member of the immunoglobulin superfamily. The encoded protein contains three fibronectin type III domains and five immunoglobulin-like C2-type domains. This protein is a member of a cell-surface receptor complex that mediates cell-cell interactions between muscle precursor cells and positively regulates myogenesis. [provided by RefSeq, Aug 2011] (NCBI Entrez Gene Database, 50937)
Link: https://ncbi.nlm.nih.gov/gene/50937
